Organism: Homo sapiens
Source: Harmonizome dataset LINCS L1000 CMAP Chemical Perturbation Consensus Signatures
Set type: small molecule perturbation
Association: gene-small molecule associations by differential expression of gene following small molecule perturbation
Measurement: gene expression by L1000 assay

Increased expression (240):
TRPM8 JMJD4 MCAT TXN2 MRPS11 GCAT RLBP1 LHX5 GAS2L1 EXOSC4 FBXL8 HTR1A IRX4 GNB1L ITPK1 RPL3L NXN FABP5 SLC13A2 GPS1 PDE11A TPI1 NINL CENPBD2P CRNN
PHKG1 SH3TC1 NECAB3 RND2 MAPK4 TIMM10 CPVL P2RX2 PYCR3 EPCIP CFAP410 GUCY2D ACOT8 GIP BCKDK ANTKMT WNT1 FN3K POLD1 NCAPH2 MPV17 POLR2F CBY1 MYBPC1 CADM4
TYROBP LHX2 LGALS1 DTNA H1-3 AMD1 PDE9A PSPN GRM2 THAP7 FOXB1 OPLAH HOXB13 SNTG2 CD1E KRT33A POLR2D ADSL KCNE1 NOC4L PPY2P ST3GAL5 TRIM46 MAPKAPK3 CYB561D2
REEP2 DBNDD1 MAGEB2 MMP11 GALK1 MRPL23 PYGM RRP7A GRIN2D CUX2 CPNE6 POP1 RAB30 MAP3K10 HRK KLK15 ZDHHC14 MRPS18A ARHGDIB ADRA2B PRDX2 LGI1 WWC1 NELL1 HYAL2
ACSBG1 ADAMTS13 LBX1 RXFP3 TMEM208 SLC19A1 HOXA6 PPCDC ORMDL2 FSTL1 TTLL12 GAL3ST1 CRYBB2 CACNG1 SLC25A10 TPD52 ANKRD2 RXRG COTL1 MUSK LCT WNT6 FBXO40 FJX1 SDHAF1
ZNF593 RRP9 MTG1 CAMK1 FGF6 NPHS1 OSBP2 FABP7 CD1B NKX3-2 MRTO4 GGT1 HAUS7 DECR2 PMM2 SNRPD3 NKX2-8 PHB2 RFC3 TERT GUK1 VAX2 TLX3 NKAIN1 ERI3
RSPH14 HTR7P1 CD300A SPPL2B TGFB2 COX6A2 H2AC13 PITPNC1 ZMAT5 SNTA1 MRPL12 PAX3 CLPP TMED3 FKBP8 TAF10 SNN CPA4 ABO LMX1B KRT4 URB1 KLHL23 H1-1 FER
ABHD8 MBD3 SLC25A11 ARHGAP29 RNF141 HPCAL1 NPAS1 FNDC4 OTUD7B CENPX SOX10 FGF8 PCDH8 HSPBP1 TRMT2A PPIB PNLIPRP2 C12orf43 DZANK1 SCO2 CTAGE11P KL BLM PPP2R5B HMOX2
CDK5 POLR3G GSTT2 NOS1 MRPL58 RENBP ARHGDIA TULP1 MYH7 UBTD1 PMEL STOML1 OXLD1 ASIP PDX1 ZNF771 ROGDI EYA4 MTA2 EXO1 NTAN1 PEPD FOXL1 PREB COQ8B
TRNAU1AP PPP2R2D VEGFB WNT8B NECAB2 SIRPA ZFP36L1 CACNA1F DGUOK SERPINA3 CEND1 NFKBIE ACHE RWDD2A FAM174B

Decreased expression (222):
CLASRP LAMA3 INPP5B BDH1 KIFBP COL14A1 AP1G1 FGF7 TFF3 ITGA9 TEC PZP TXLNA MTO1 SMC3 SETD1B GPX2 FCHSD2 FOXA2 EGFL6 PARP1 LAX1 CHST1 PTPN2 TFPI
DNAJC13 MAN1A1 IL6 CCL15 ERCC5 HLX CENPC BCL2L14 SUGP2 CHST4 TGOLN2 CDC50A SRSF4 BCL6 SVEP1 PDGFRA NOX1 PIK3R4 PER3 UFL1 SLCO1A2 NASP PHF8 SELP DHX9
TAF5L ARID4A DERL1 WIPF2 TRH SRPRA LRP12 TBXT CYP1A2 CLEC1B PDE1A PABPC4 KIFAP3 HTR2A KAT6A KMT5B FOSB CCNI ZC3H11A CTAGE1 ZBTB14 DYNC1LI2 FOXO4 GABPB1 ENC1
SUMO1 PTGFR TCAF1 C14orf93 CTCF MANEA PLCB4 COIL RBM23 NAPG HOXB6 RAB14 EMC2 CD82 ANKRD12 SENP6 MAEA SPRY1 OVGP1 CCDC7 CDH11 MAP3K5 ZNF227 RAB3GAP1 ATP6AP2
HTATSF1 KLHL3 SEMA6D NT5E SYF2 MEF2D PAX8 PLAUR EML2 CEACAM5 DLG1 CH25H PNN CEL PIGK CNOT4 AKAP8 PPP2R2A C1GALT1 VGLL3 RBM15 UXT PDS5A SOCS3 SYT13
LAMC2 DENND4A IL7 STX1A ARMCX5 YTHDF2 RPS16 ZBTB43 PDGFRB SLIT2 UVRAG BTN2A1 CHD4 SLAMF8 GYPB GBF1 HCFC1 ZEB2 NCOA6 RANBP9 CEACAM21 SELENBP1 SNIP1 CYTIP TSC22D1
SUSD6 TP53BP1 ST18 NDUFA10 TOB2 ARCN1 NSD3 ZNF862 FIP1L1 RASSF9 CYLC1 CENPF HGF IGHMBP2 SLC38A2 CLEC11A CASK IGF1 SF3A1 TSHB ZNF695 PPFIA1 GPR107 MMP12 SNX19
ADAMTS6 MMP19 PKNOX1 DFFB GTF2E2 RNF34 RBM5 MAU2 FNBP4 BDKRB1 MED23 SLCO1B3 POU2AF1 CMAHP NFASC GAB2 RNF122 SNRNP70 CHTOP CPT2 CEP192 KHDRBS1 OR1E1 FMOD LUC7L2
MSL3 RTCA TCFL5 WAPL TRIM24 PRDM10 TNFSF4 NMBR SLC30A1 MASP2 RAB2A COPB1 LCOR STAT5A THOC1 VAV3 MMP8 NKTR SNAPC1 BAIAP2L2 CNOT8 DBR1

Gene set: BRD-K25103635
